DAPK3
Homo sapiens, Harmonizome dataset CM4AI KOLF21J CRISPRi Gene Perturbation Atlas

death-associated protein kinase 3. Death-associated protein kinase 3 (DAPK3) induces morphological changes in apoptosis when overexpressed in mammalian cells. These results suggest that DAPK3 may play a role in the induction of apoptosis. [provided by RefSeq, Jul 2008] (NCBI Entrez Gene Database, 1613)

Set type: gene perturbation
Association: gene-gene perturbation associations by differential expression of gene A following perturbation of gene B
Measurement: gene expression by RNA-seq

Increased expression (215):
HNF4A, TMEM176B, GLUD2, PCDHB7, DGAT2L6, C8orf48, PAX6, TRIM73, THRSP, SPAM1, CD19, PI15, PIGZ, SIX3, TMPRSS11B, ENPP6, ABCC9, ZNF491, SCG2, TOR4A, GMFG, TMEM217, CD68, C2orf78, GSTT2,
MYL3, RAMP3, FGF7, PFKFB1, PRG2, LKAAEAR1, CPLX1, CLEC14A, DIO1, CD69, DLX4, F2, PNOC, WNT8B, LRRC66, TREML1, IL2RB, CACNG3, LOC107986837, DEPP1, PNMA8B, SQOR, GBP3, TAS2R60, FMO3,
FOXN4, CEACAM7, CCDC198, TRARG1, SPATA46, TEKTL1, HSFX4, ANKRD42-DT, CSP2, GNG5B, OR52P1, TMEM225B, CFAP157, MUSTN1, ABCC11, ASB5, OR7C1, CCR6, FAM43B, CLDN5, PRB4, NKX2-6, PCDHA7, RAB44, NHLRC4,
AWAT1, S100B, TSPAN1, OR52E5, SPATC1, LTF, LTB, VCX3B, LRRC3C, BARX2, SCARA5, KCNC1, GLOD5, NOX1, TBC1D10C, KCNF1, ALDH3B1, NUPR1, ALOXE3, KCNN4, TEKT5, CLRN2, AQP8, OR9Q1, PHOSPHO1,
LRRC43, OR52L1, CNTF, EDN1, LCT, SV2B, HCRT, NRIP2, C6orf15, PLA1A, C1orf105, RASA4, ESPNL, PCDHAC2, MEIS2, IL26, EOMES, SLC36A2, GOLGA8T, LY6G6D, ALDH3A1, FBXO40, FSHR, SPATA9, MZB1,
TG, OTOP2, ATP10B, SOSTDC1, PGR, LRRC24, SMYD1, KCNA5, SLC30A10, RNF148, ALOX5AP, SLC8A3, KRTAP10-4, SUN3, ZNF534, MT1M, POTEF, NUTM2A, CMPK2, SLCO1C1, MMP13, TRAF3IP3, XCR1, GPRC5D, IL33,
ST18, CFAP73, PLCXD3, UTP23, ZNF821, OSBPL10, HMX2, RIPK4, CALY, SLC5A10, PROK2, ALKAL1, GABRB2, ORAI2, FAM163B, BMPR1A, AFG2B, KCTD3, GALNT17, AIFM1, GRIK4, BEST4, RHOB, ASB1, LRCH2,
MOB3A, NBEA, KBTBD6, SMPD2, NOTO, VAMP8, OIT3, CAPN6, PPP1R7, TCHP, DGKK, GLYATL1, WASF2, TMEM190, C5AR1, VSIG10, PWWP2A, SKA1, IL1RAPL2, C11orf65, ZNF91, PNKD, SPOCK3, RCCD1, TTC33,
IRAG1, LPAR4, PSMD3, RHOV, CBX2, TMEM269, STK17A, LIME1, TTC7A, AGO4, IFI6, ERICH1, ZFYVE21, MIB2, ARV1

Decreased expression (104):
MEDAG LAMA4 TEPSIN NLRC5 GSG1L ADIRF DGCR6 FCGR2A ZNF25 KCNJ11 IRF4 PCDHB14 C5orf47 CFAP53 RPH3A LRRC63 LONRF2 LRRTM2 SERPINE1 MYOM2 GABRR2 ACSBG2 SIAH3 MUC19 RASGRP4
S100A14 CCDC177 KLK6 PHOX2A ANAPC2 TP63 ARID5A ZNF853 TRMT5 GALNT2 SLC39A10 ZCCHC2 RPUSD1 ADAMTSL1 CBLB PRRG1 CAPN13 CPTP SEMA6D PPP2R5B ZKSCAN5 PRR19 MZF1 LGALS8 PDE1C
TSFM SAP25 ZNF536 PTDSS1 TVP23C GFM1 NIPAL2 POR COX7A2 TUBGCP6 SLC12A5 PANK4 LEPROTL1 CNBP SLC4A8 CHST10 ZNF547 RNF128 ODAD4 CTF1 RNF220 OR1F1 EMX1 TAS2R30 ARPIN
THBS3 ZC3H12A MAGEE1 NR2F6 CAMK1D WDR75 TBX19 BNIP2 C19orf25 FTCDNL1 MRPL21 CYP27B1 SNAP91 MPND ANGPT2 CGN MED21 RCN3 CREB1 SGPL1 IGFBP2 C4orf51 CHGB TMX1 ALYREF
DOK1 STK39 BAG6 ST8SIA1
